CLOCK KD HUMAN GSE50588 CREEDSID GENE 2782 DOWN
Homo sapiens, ChEA3 benchmark signatures

Content: genes that go down after a single transcription factor is knocked out, knocked down or overexpressed (GEO study)

Genes (298):
ABCG1, ADM, AFG2B, AFMID, AKTIP, AMFR, ANG, ANGPTL6, ANKRD40, AP1S2, AP2A1, APPL1, ARCN1, ARHGEF40, ARMC10, ARMCX3, ARPC5L, ASAH2B, ASAP1, ATXN1, AZIN1, B3GNT2, B4GALT3, BASP1, BCAR3,
BEX5, BID, BNIP1, BTG2, BTG3, BZW2, CALU, CCN2, CCS, CD320, CD9, CDC42SE2, CDCA5, CDK5RAP3, CEBPB, CENPV, CHMP5, CHPT1, CHRNB1, CLK3, COPZ1, COQ10B, CXXC1, CYB5R4, CYCSP52,
DAPP1, DAXX, DDIT4, DENND6B, DHRS11, DHX36, DIPK1A, DLD, DNAJB9, DNAJC1, DNAJC3, DPP4, DSCC1, DSTN, EAF1, ECSIT, EDEM2, EEF1A2, EFCAB14, EIF2B5, EIF4EBP2, EIF4H, EMC6, ENTREP3, ERGIC1,
ERGIC3, ESRRA, ETS1, ETV5, FAM107B, FAM133B, FBXO21, FBXO5, FBXW7, FCRL5, FDFT1, FICD, GADD45A, GADD45B, GAP43, GATM, GMPPA, GOLGA8B, GPER1, GPRC5C, GPT2, GRPEL1, GZMH, HAX1, HCG4,
HILPDA, HNRNPA1P33, HNRNPA2B1, HPCAL1, HSP90B1, HYCC2, ICAM1, IER3, IFI6, IGLL1, IKBIP, IKZF3, INO80E, ISG20L2, IVD, KARS1, KAT5, KAZALD1, KDM3A, KIF22, LAX1, LCP1, LPAR6, MAGED2, MDFIC,
MEF2A, MFAP1, MGAT3, MIR1228, MIR129-2, MIR155HG, MIR599, MMP7, MOB1A, MON1B, MORF4L2, MPC2, MPLKIP, MRFAP1, MRPL42, MRPS18A, NACA4P, NCF2, NCOA3, NDRG4, NKIRAS1, NLRP7, NME3, NMT1, NONO,
NOP2, NPC1, NPIPB5, NRK, NUCKS1, NUMA1, NUP62CL, ODAD3, OSTCP2, P2RY10, PBX4, PDIA3P1, PELI1, PFDN2, PFKFB4, PGAM4, PGM2, PIAS1, PIAS4, PIM1, PNISR, POLA2, POLQ, POU2F2, PPID,
PPP2R2A, PREB, PSORS1C1, PTGES3L-AARSD1, PXDN, RAB29, RAB35, RABAC1, RABL3, RALB, RASSF1, RBBP7, RGS16, RIMKLA, RIPK4, RNF103, RNF19A, RPAP2, RPL13AP6, RRAGD, RTTN, RYBP, S100A6, SAMSN1, SCARNA18,
SDE2, SEC24A, SEPHS2, SERP1, SERPINB9, SERPINE2, SFXN1, SHOC2, SKA2, SLAMF7, SLBP, SLC19A2, SLC1A4, SLC25A3, SLC25A36, SLC25A44, SLC26A6, SLC2A5, SLC35F2, SLC44A2, SLC46A3, SLC4A5, SLC7A6, SLFN5, SNN,
SNORA12, SNORA50C, SNORD17, SPAG1, SPTY2D1, SRPRA, SSR1, ST6GAL1, ST7, STAT3, STIP1, SUB1, SUMF1, SYPL1, SYT11, TAF5L, TAOK1, TENT5C, TEX261, TIAL1, TIAM2, TIPARP, TLK1, TMED9, TMEM144,
TMEM145, TMEM243, TMEM41A, TMEM45A, TMEM9, TMOD1, TMT1A, TNFRSF17, TNFSF9, TPK1, TRIM11, TRIM69, TRPT1, TTC32, TTC9C, TUBA1B, TUBB2B, TXNDC11, TXNDC12, TXNDC5, TXNL1, UAP1L1, UBA6, UBE2G1, UBE2V1,
UBE4A, UBXN2B, USP6NL, VAV1, VDAC1, VEGFA, VPS51, WASHC1, WDR26, WSB2, XBP1, YWHAE, ZNF143, ZNF189, ZNF22, ZNF263, ZNF274, ZNF444, ZNF721, ZNF75A, ZNF816, ZNF83, ZNF841
